Organism: Homo sapiens
Source: CM4AI KOLF21J CRISPRi Gene Perturbation Atlas, Harmonizome

Up-regulated genes (231):
ACADL, ACRBP, ADAD2, ADGRF5, AJM1, AKR7L, ALPK1, AMER2, ANKRD1, ANKRD62, AP5B1, APOBEC1, APOL4, AQP2, ARHGAP22, ARHGDIG, ASAH2, ATP1A4, AZGP1, BAHCC1, BCL2L15, BDKRB1, BFSP2, BLNK, BSPH1,
C16orf78, C17orf113, C1orf141, C1orf185, C1QL3, C1QTNF1, C8orf90, C9, CA5A, CACHD1, CALCA, CBX8, CCDC166, CCR9, CD34, CD86, CDC25A, CELA1, CELA3B, CES5A, CFAP299, CHRNA1, CIROP, CNGB1, CORO7,
COX6A2, CRACDL, CRB1, CSAG2, CSTL1, CTTNBP2NL, CYB5R4, CYSLTR2, DBX2, DIAPH2, DNAAF6, DUSP29, DYNAP, EBLN1, EDDM3A, ELAVL4, EXOC3L1, F2RL3, FBXO10, FGF21, FGL2, FOXP1, FRG1, GABRA6, GARIN1A,
GATA1, GBX1, GGH, GJE1, GNRH2, GOLGA8H, GOLGA8R, GPR52, GRIN3B, GSTT2, GTF3C2, GUCY1A1, H2BW2, H4C14, H4C16, HAO2, HEPHL1, HES3, HEY2, HHATL, HIC2, HMX3, IER5L, IGIP, IGLL1,
IGSF22, IL5RA, IMPG2, INSM1, IP6K3, IRAG2, ITGBL1, IZUMO2, KAT2B, KAZALD1, KCNA5, KCNH3, KCNJ1, KCNJ13, KHDC3L, KLHL31, KLK7, LCT, LOC124903372, LRPAP1, LRRC38, LRRIQ3, LRRIQ4, LRRK1, LY96,
LYPLAL1, MAEL, MAGIX, MAU2, MEIOSIN, MEPE, MGST2, MUSK, NDUFS2, NLRP1, NLRP3, NOX1, NPIPA8, ODF1, ODF4, OLIG3, OOSP3, OPRL1, OR2A14, OR2B6, OR2F1, OR52A5, OR9H1, PABPC1L2A, PAWR,
PCDHA2, PCDHGA3, PCDHGA4, PCDHGB5, PDIA2, PDK3, PGR, PHOX2A, PI4K2A, PI4K2B, PLEKHS1, PNMA5, PNOC, POTEF, PRH2, PRR15L, PRRT1, PRSS21, PTGER1, PTGS1, PTPN20, PTPRH, RASSF6, RAX, RGPD3,
RHOT1, RNFT1, RSPH1, RUFY4, SERPINB11, SGF29, SIX1, SIX3, SKOR2, SLC5A8, SMIM14, SMIM36, SNAP91, SOWAHB, SOX21, SPDYC, SRD5A2, ST8SIA4, STMND1, STYXL2, SULT2A1, SWAP70, SYN3, TBC1D22A, TBXA2R,
TCAF2, TCEA3, TDRD6, TEKTL1, TF, THAP11, TMC8, TMCC2, TMEM40, TMPRSS11F, TNFSF10, TNFSF15, TREH, TRIM31, TRIM7, TRPM1, TTPAL, TWF2, UFL1, UMOD, UTS2B, VAC14, WFDC8, XCL1, ZBP1,
ZDHHC22, ZIM2, ZNF556, ZNF610, ZNF728, ZNF75A

Silenced gene: FTSJ3
